Silenced gene: SMIM3
Species: Homo sapiens
Database: CM4AI KOLF21J CRISPRi Gene Perturbation Atlas, Harmonizome

Up-regulated genes (262):
ABCA6, ABCD4, ACKR3, ACKR5, ACSS1, ADRA1B, ADRA2C, AMER3, ANGPTL1, ANGPTL3, ANKRD16, ANKRD20A1, ANOS1, ANXA4, ARID3C, ART4, ASB12, AURKAIP1, B3GNT9, BCCIP, BDKRB2, BPIFB1, BRINP2, C12orf76, C16orf78,
C1orf185, C20orf202, C3AR1, C7orf57, CCR3, CD160, CD34, CD68, CD80, CD8A, CDC42BPG, CDCA4, CEBPE, CELF3, CEMP1, CFAP119, CFAP47, CGB2, CHI3L1, CHRM1, CHST11, CHST5, CLEC6A, CLRN1, CLXN,
CNTN6, COL15A1, COPZ2, COX7B2, CRY2, CRYBB3, CSNK2A3, CSRNP2, CTBS, CWH43, CXorf58, CYP3A5, DAW1, DERPC, DMP1, DNAH8, DNAJA1, DNAJB6, DRC11L, DUOXA1, EGR2, ELANE, ELK3, EMC8, EPCIP,
EPHB3, ERMN, EVPLL, EXOC1L, FABP9, FAHD1, FAM177B, FBXO32, FCER2, FOXA1, FOXD4L1, FOXP3, FUT5, GALNT15, GALNT5, GATA3, GCM1, GDF5, GLT6D1, GPD1, GPHB5, GPR151, GPR179, GPR78, GPR87,
GSPT1, H1-6, H2BC1, HAMP, HAO2, HDAC5, HERPUD1, HK3, HOXC4, HSF2BP, HUS1B, IGF2, IL27RA, INTS10, ISL2, IZUMO3, JAZF1, KCNJ1, KLHDC1, KLK3, KLLN, KLRK1, KRT80, KRTCAP2, LCT,
LGI1, LMO1, LOC102723564, LSM7, LYZ, MAGEB1, MC5R, MCHR2, MED26, MIOX, MORC1, MOV10L1, MRPS23, MS4A12, MSLN, MT4, MUC21, MYADML2, MYF5, MYMK, NCF2, NCMAP, NCOA5, NIM1K, NKX6-2,
NT5C1A, NTMT1, NXPE2, OLIG3, OR13A1, OR2B11, OR2T8, OR4D9, OR51B5, OR52P1, OR8D4, OSR2, OTP, P2RY6, PAG1, PAX1, PAX3, PAX8, PAX9, PCDHA8, PDCD2, PDE6A, PHF10, PITX2, PLAA,
POLD4, POMGNT1, PRDM16, PRDM7, PROZ, PRPH, PRSS33, PSMC3IP, PTGS2, PTPRC, PTPRH, PYHIN1, RAP2A, RAPSN, RARS2, RGPD3, RMI2, RNF17, ROPN1L, RPA3, RPL22L1, RPN1, RRAD, RSPH10B2, RTBDN,
SAMD1, SERP2, SIAH3, SIGLEC7, SIX6, SLAMF6, SLC10A3, SLC25A29, SLC26A4, SLC35G6, SLITRK6, SLURP2, SMIM28, SMIM31, SMPX, SNX15, SPATA31H1, SPDYC, SPEGNB, SRD5A2, ST6GALNAC2, STEEP1, STT3B, SYCP2, SYNE3,
SYTL4, TAS1R3, TAS2R3, TBPL2, TCF21, TDRD6, TEKT5, TGM1, TLE7, TLR7, TLX3, TMEM275, TMEM72, TNFRSF14, TPD52, TPT1, TREM1, TRIM10, TRIM50, TRIM72, TRIM74, TSHB, TUBB2B, TUBG2, TVP23B,
UBQLN4, UPK1A, UPK2, VPS4A, WNT5B, YIPF7, YWHAH, ZNF34, ZNF366, ZNF449, ZNF662, ZNF783
